Gene list: Penfluridol_SW 1271
Species: Homo sapiens
Database: Harmonizome dataset Tahoe Therapeutics Tahoe 100M Perturbation Atlas
Description: Penfluridol perturbation in SW 1271 cell line (Tahoe Therapeutics)
Set type: drug perturbation
Association: gene-drug perturbation associations by differential expression of gene following drug perturbation
Measurement: gene expression by RNA-seq

Increased expression (100):
- HSP90AA1 (heat shock protein 90 alpha family class A member 1)
- TOP2A (DNA topoisomerase II alpha)
- HNRNPA2B1 (heterogeneous nuclear ribonucleoprotein A2/B1)
- HNRNPH1 (heterogeneous nuclear ribonucleoprotein H1)
- CENPF (centromere protein F)
- NAMPT (nicotinamide phosphoribosyltransferase)
- CANX (calnexin)
- TPX2 (TPX2 microtubule nucleation factor)
- BIRC3 (baculoviral IAP repeat containing 3)
- TXNRD1 (thioredoxin reductase 1)
- PUM2 (pumilio RNA binding family member 2)
- ZNF292 (zinc finger protein 292)
- NPM1 (nucleophosmin 1)
- NAP1L1 (nucleosome assembly protein 1 like 1)
- ECT2 (epithelial cell transforming 2)
- NUP58 (nucleoporin 58)
- MYH9 (myosin heavy chain 9)
- HNRNPU (heterogeneous nuclear ribonucleoprotein U)
- WAC (WW domain containing adaptor with coiled-coil)
- DYNC1H1 (dynein cytoplasmic 1 heavy chain 1)
- CKAP5 (cytoskeleton associated protein 5)
- PPP6R3 (protein phosphatase 6 regulatory subunit 3)
- PDE4D (phosphodiesterase 4D)
- MKI67 (marker of proliferation Ki-67)
- HMGB2 (high mobility group box 2)
- EEF1A1 (eukaryotic translation elongation factor 1 alpha 1)
- MIS18BP1 (MIS18 binding protein 1)
- FXR1 (FMR1 autosomal homolog 1)
- PALM2AKAP2 (PALM2 and AKAP2 fusion)
- KIF4A (kinesin family member 4A)
- TNPO1 (transportin 1)
- RNF145 (ring finger protein 145)
- SMYD3 (SET and MYND domain containing 3)
- SET (SET nuclear proto-oncogene)
- SOD2 (superoxide dismutase 2)
- XPO1 (exportin 1)
- KIAA1328 (KIAA1328)
- GBE1 (1,4-alpha-glucan branching enzyme 1)
- CKAP2 (cytoskeleton associated protein 2)
- TOP2B (DNA topoisomerase II beta)
- NFE2L2 (NFE2 like bZIP transcription factor 2)
- SEC23A (SEC23 homolog A, COPII component)
- KIF5B (kinesin family member 5B)
- GOLGA4 (golgin A4)
- RPL7 (ribosomal protein L7)
- DIAPH3 (diaphanous related formin 3)
- RPL4 (ribosomal protein L4)
- ARL6IP1 (ARL6 interacting reticulophagy regulator 1)
- SMC4 (structural maintenance of chromosomes 4)
- HSPA8 (heat shock protein family A (Hsp70) member 8)
- CLTC (clathrin heavy chain)
- TAF1D (TATA-box binding protein associated factor, RNA polymerase I subunit D)
- YAP1 (Yes1 associated transcriptional regulator)
- PDE8A (phosphodiesterase 8A)
- SREK1 (splicing regulatory glutamic acid and lysine rich protein 1)
- LRRFIP2 (LRR binding FLII interacting protein 2)
- ANLN (anillin, actin binding protein)
- NCKAP1 (NCK associated protein 1)
- CALR (calreticulin)
- HMMR (hyaluronan mediated motility receptor)
- YWHAE (tyrosine 3-monooxygenase/tryptophan 5-monooxygenase activation protein epsilon)
- TOP1 (DNA topoisomerase I)
- BUB1 (BUB1 mitotic checkpoint serine/threonine kinase)
- SGO2 (shugoshin 2)
- CSNK1A1 (casein kinase 1 alpha 1)
- STAU1 (staufen double-stranded RNA binding protein 1)
- NSD2 (nuclear receptor binding SET domain protein 2)
- RBM39 (RNA binding motif protein 39)
- ACSL3 (acyl-CoA synthetase long chain family member 3)
- KDM3A (lysine demethylase 3A)
- CENPE (centromere protein E)
- ITCH (itchy E3 ubiquitin protein ligase)
- CELF1 (CUGBP Elav-like family member 1)
- SPTBN1 (spectrin beta, non-erythrocytic 1)
- UBQLN1 (ubiquilin 1)
- BSG (basigin (Ok blood group))
- CCNB1 (cyclin B1)
- HERC1 (HECT and RLD domain containing E3 ubiquitin protein ligase family member 1)
- STAG2 (STAG2 cohesin complex component)
- SYNCRIP (synaptotagmin binding cytoplasmic RNA interacting protein)
- NBAS (NBAS subunit of NRZ tethering complex)
- RAD23B (RAD23 nucleotide excision repair protein B)
- HNRNPR (heterogeneous nuclear ribonucleoprotein R)
- UVRAG (UV radiation resistance associated)
- DLGAP5 (DLG associated protein 5)
- PALS1 (protein associated with LIN7 1, MAGUK p55 family member)
- LCORL (ligand dependent nuclear receptor corepressor like)
- EXOC4 (exocyst complex component 4)
- PPP2R5E (protein phosphatase 2 regulatory subunit B'epsilon)
- COG5 (component of oligomeric golgi complex 5)
- HSP90AB1 (heat shock protein 90 alpha family class B member 1)
- EIF4G1 (eukaryotic translation initiation factor 4 gamma 1)
- RPL12 (ribosomal protein L12)
- CXCL8 (C-X-C motif chemokine ligand 8)
- CHD1 (chromodomain helicase DNA binding protein 1)
- YME1L1 (YME1 like 1 ATPase)
- CEP295 (centrosomal protein 295)
- TMEM39A (transmembrane protein 39A)
- RPL23 (ribosomal protein L23)
- YTHDC1 (YTH N6-methyladenosine RNA binding protein C1)

Decreased expression (100):
GAPDH, PLOD2, IGFBP3, ZC3HAV1, PRKCA, AKAP12, UACA, MACF1, TMSB10, ITGA2, IGF2, TPT1, ESYT2, HILPDA, FNDC3B, LDHA, FLNB, NDRG1, MT2A, MYO9B, ANGPTL4, RIGI, SERPINE2, ERO1A, KCNMA1,
CD44, N4BP2L2, RAI14, IGF2BP2, CAPRIN2, PKM, ERBIN, EGR1, GPC6, BMPR2, EFNA5, ATXN1, PDGFA, FNDC3A, SIPA1L3, BPTF, MARCKS, FTH1, DTNA, SPOCK1, NR3C1, SPTAN1, DGKD, SASH1, ERC2,
ADM, TANC2, MTHFD1L, PRSS23, SPATS2L, PHLDA1, OSMR, GPC5, RBMS1, HMGA2, BTG1, PTK2, SLCO4A1, IER3, KTN1, ASPH, FMN1, NPAS2, SLC4A7, NALCN, CD55, CEMIP2, SERPINE1, RPS6KA2, UGCG,
MAP1B, KIAA1671, GLG1, DPYD, EIF4G3, NFKBIA, ANXA2, EXT1, GLS2, IGF2BP3, EMP1, SAMD4A, ZFHX3, AGAP1, POLR2A, PYGL, MAP4K4, TIMP2, JUN, SEMA3A, COL5A1, PFN1, RIN2, ARHGAP26, VPS13C
